Organism: Homo sapiens
Source: Enrichr library HDSigDB Human 2021
Set type: gene signatures collected for Huntington's disease research
Resource: https://www.hdinhd.org/

Genes (148):
ABHD1 ANKS6 ANP32A ANP32CP ANP32D APOE ARL4D ARSB B3GALNT1 BAALC BMP2 C2 CCL2 CCL24 CCL7 CCN1 CCR6 CD28 CD36 CD74 CFP CHTF8 CLEC10A CLEC4A CLEC4D
CLEC6A CLTA CMTM4 CP CPLX1 CTNND1 CXCL1 CXCL2 CXCL3 CXCR3 CXCR4 CYTIP DAB2 DERPC DNAJB1 DPP3 EHD4 ELP4 EPOR EPS8 EPS8L1 F13A1 FAHD1 FAT3 FCN1
FCN2 FOLR2 FOLR3 FZD7 GDA GPRC5C GPX3 GZMA HBEGF HDAC9 HEBP1 HLA-DQA1 HLA-DQA2 IFITM1 IFITM2 IFITM3 IL1R2 ITGA4 ITGA6 ITGB7 JUND KCNMB4 KCNQ1OT1 KMO LILRA1
LILRA2 LILRA3 LILRA4 LILRA6 LILRB1 LILRB2 LILRB5 LRG1 LYVE1 MAP10 MCC MDFI MEAK7 MNDA MRC1 MS4A4A MS4A4E MS4A6A MS4A6E MS4A7 MYO5A NHSL2 NOD2 OAS2 ORAI1
PF4 PF4V1 PIGT PLA2G2D PLA2G7 PLAC8 PLBD1 PLEKHG5 PRR7 PSD3 PYHIN1 RARA RDH10 REPS2 RNASE2 RNASE3 RNF144B RPN1 RPS9 RRAS2 S100A11 S100A6 SASH1 SEC63 SELPLG
SEMA4B SFI1 SH3BGRL SH3BGRL2 SIAH2 SIRPA SIRPB1 SIRPG SLC14A1 SLPI SPIC SPRED2 SPRING1 SPRYD3 ST8SIA4 TET1 TFRC UNC119 URB2 ZBTB10 ZFP30 ZHX1 ZNF607

Gene list: Young Microglia-Enriched Genes In Mouse Cortex PMID23954174
Study: PMID:23954174
